Gene set: LJP006 MDAMB231 3H-fostamatinib-10
Species: Homo sapiens
Database: Enrichr library LINCS L1000 Chem Pert
Set type: genes differentially expressed after treatment with a drug or compound
Resource: https://clue.io/

Up-regulated or higher (45):
- KCNJ16 (potassium inwardly rectifying channel subfamily J member 16)
- IGKV1-5 (immunoglobulin kappa variable 1-5)
- CXCL5 (C-X-C motif chemokine ligand 5)
- CFB (complement factor B)
- IGKC (immunoglobulin kappa constant)
- TFPI2 (tissue factor pathway inhibitor 2)
- NTS (neurotensin)
- AKR1B10 (aldo-keto reductase family 1 member B10)
- RRBP1 (ribosome binding protein 1)
- IGLV3-19 (immunoglobulin lambda variable 3-19)
- CDH1 (cadherin 1)
- GRIA2 (glutamate ionotropic receptor AMPA type subunit 2)
- CLIC3 (CLIC family member 3)
- NTRK2 (neurotrophic receptor tyrosine kinase 2)
- TTC39A (tetratricopeptide repeat domain 39A)
- FKBP11 (FKBP prolyl isomerase 11)
- GDF15 (growth differentiation factor 15)
- IFI30 (IFI30 lysosomal thiol reductase)
- CDKN1A (cyclin dependent kinase inhibitor 1A)
- COL16A1 (collagen type XVI alpha 1 chain)
- UCHL1 (ubiquitin C-terminal hydrolase L1)
- IMPA2 (inositol monophosphatase 2)
- DSTN (destrin, actin depolymerizing factor)
- LGALS3BP (galectin 3 binding protein)
- CA12 (carbonic anhydrase 12)
- ITM2A (integral membrane protein 2A)
- SERPINA1 (serpin family A member 1)
- JCHAIN (joining chain of multimeric IgA and IgM)
- HOXA5 (homeobox A5)
- RPS27L (ribosomal protein S27 like)
- IGHM (immunoglobulin heavy constant mu)
- MUC4 (mucin 4, cell surface associated)
- CPE (carboxypeptidase E)
- NFKBIA (NFKB inhibitor alpha)
- ID1 (inhibitor of DNA binding 1)
- ASS1 (argininosuccinate synthase 1)
- DDIT4 (DNA damage inducible transcript 4)
- TPBG (trophoblast glycoprotein)
- TIMP1 (TIMP metallopeptidase inhibitor 1)
- SFRP4 (secreted frizzled related protein 4)
- LDLRAP1 (low density lipoprotein receptor adaptor protein 1)
- EPAS1 (endothelial PAS domain protein 1)
- LTBP3 (latent transforming growth factor beta binding protein 3)
- PCSK1 (proprotein convertase subtilisin/kexin type 1)
- IGLJ3 (immunoglobulin lambda joining 3)

Down-regulated or lower (61):
- ADORA2B (adenosine A2b receptor)
- ADRB2 (adrenoceptor beta 2)
- ALCAM (activated leukocyte cell adhesion molecule)
- ANGPT1 (angiopoietin 1)
- ANPEP (alanyl aminopeptidase, membrane)
- ANXA3 (annexin A3)
- ARG1 (arginase 1)
- BIRC2 (baculoviral IAP repeat containing 2)
- BMP4 (bone morphogenetic protein 4)
- CCN1 (cellular communication network factor 1)
- CD24 (CD24 molecule)
- CD83 (CD83 molecule)
- CDC42EP3 (CDC42 effector protein 3)
- CHIC2 (cysteine rich hydrophobic domain 2)
- CHN1 (chimerin 1)
- CSRP2 (cysteine and glycine rich protein 2)
- CTSH (cathepsin H)
- DPYSL2 (dihydropyrimidinase like 2)
- DUSP6 (dual specificity phosphatase 6)
- EFNB2 (ephrin B2)
- EGR3 (early growth response 3)
- ENC1 (ectodermal-neural cortex 1)
- EZR (ezrin)
- FBN2 (fibrillin 2)
- FOSL1 (FOS like 1, AP-1 transcription factor subunit)
- FST (follistatin)
- FZD7 (frizzled class receptor 7)
- GADD45B (growth arrest and DNA damage inducible beta)
- HES1 (hes family bHLH transcription factor 1)
- HMGCS1 (3-hydroxy-3-methylglutaryl-CoA synthase 1)
- HOXA10 (homeobox A10)
- IGFBP1 (insulin like growth factor binding protein 1)
- IL6ST (interleukin 6 cytokine family signal transducer)
- ITGA6 (integrin subunit alpha 6)
- JUN (Jun proto-oncogene, AP-1 transcription factor subunit)
- KMO (kynurenine 3-monooxygenase)
- KRAS (KRas proto-oncogene, GTPase)
- L1CAM (L1 cell adhesion molecule)
- LTF (lactotransferrin)
- MIR22HG (MIR22 host gene)
- MME (membrane metalloendopeptidase)
- MYC (MYC proto-oncogene, bHLH transcription factor)
- NKX3-1 (NK3 homeobox 1)
- NRIP1 (nuclear receptor interacting protein 1)
- PHLDA1 (pleckstrin homology like domain family A member 1)
- PLBD1 (phospholipase B domain containing 1)
- PRKD3 (protein kinase D3)
- RND3 (Rho family GTPase 3)
- SNAI2 (snail family transcriptional repressor 2)
- TBC1D9 (TBC1 domain family member 9)
- TFPI (tissue factor pathway inhibitor)
- THBS1 (thrombospondin 1)
- TIMP3 (TIMP metallopeptidase inhibitor 3)
- TIPARP (TCDD inducible poly(ADP-ribose) polymerase)
- TMEM123 (transmembrane protein 123)
- TMEM158 (transmembrane protein 158)
- TMSB15A (thymosin beta 15A)
- TNS3 (tensin 3)
- TUBB2A (tubulin beta 2A class IIa)
- TUBB2B (tubulin beta 2B class IIb)
- VNN1 (vanin 1)
